Organism: Homo sapiens
Source: Harmonizome dataset CMAP Signatures of Differentially Expressed Genes for Small Molecules
Set type: small molecule perturbation
Association: gene-small molecule associations by differential expression of gene following small molecule perturbation
Measurement: gene expression by microarray

Increased expression (99):
ABCB6, ADRB1, AIPL1, AOC2, ARAP1, BRF1, CACNA1I, CAND2, CBFA2T2, CD24, CD300C, CDO1, CEACAM7, CNNM1, COX6A2, DCN, DGCR8, DLX2, DNAI4, DOC2B, DSCR4, ELK3, EN1, ENTPD7, EPHB2,
EXO5, FDPS, FJX1, FOXA2, H2BC13, HFE, HOXA4, IGHG1, KEL, KLK5, KRTAP2-4, LHFPL2, LIMD2, LPAR1, LRP2, MAG, MAP2K7, MAU2, MCF2L, MTARC1, MTHFR, MVP, MYOG, NF2, NOS1,
NR2F2, NR4A1, OLFM1, OPRM1, PCDHGA8, PCGF2, POLR2L, PRELID3A, RASAL1, RASAL2, REPS2, RFX2, RIPOR2, RPL23AP53, RUSC2, SCG2, SEMG2, SHOX2, SLC1A7, SLC34A2, SLC39A9, SLC5A3, SLCO1B1, SMARCD1, SORBS2,
SPINK1, TAAR2, TAT, TBX5, TCIM, TFF2, TMEM144, TNFSF15, TNFSF18, TNPO2, TRIL, TRPS1, UGT8, UNC119, VPS16, ZBTB20, ZNF280B, ZNF34, ZNF442, ZNF613, ZNF639, ZNF768, ZNF778, ZNHIT2

Decreased expression (98):
- ABCC6 (ATP binding cassette subfamily C member 6)
- ADGRE5 (adhesion G protein-coupled receptor E5)
- ADORA3 (adenosine A3 receptor)
- AKTIP (AKT interacting protein)
- APBB1IP (amyloid beta precursor protein binding family B member 1 interacting protein)
- APOC4 (apolipoprotein C4)
- APOL6 (apolipoprotein L6)
- ARHGEF10L (Rho guanine nucleotide exchange factor 10 like)
- ARL15 (ARF like GTPase 15)
- BCAR3 (BCAR3 adaptor protein, NSP family member)
- BTF3P11 (basic transcription factor 3 pseudogene 11)
- BTF3P12 (basic transcription factor 3 pseudogene 12)
- C3orf18 (chromosome 3 open reading frame 18)
- C8A (complement C8 alpha chain)
- CASP5 (caspase 5)
- CD79B (CD79b molecule)
- CD9 (CD9 molecule)
- CLDN3 (claudin 3)
- CLGN (calmegin)
- COPG2IT1 (COPG2 imprinted transcript 1)
- CRIP1 (cysteine rich protein 1)
- CTAGE9 (CTAGE family member 9)
- CTSD (cathepsin D)
- DEXI (Dexi homolog)
- DNAL4 (dynein axonemal light chain 4)
- EEF2KMT (eukaryotic elongation factor 2 lysine methyltransferase)
- ENTPD5 (ectonucleoside triphosphate diphosphohydrolase 5)
- EYA3 (EYA transcriptional coactivator and phosphatase 3)
- FAM13C (family with sequence similarity 13 member C)
- FAM204A (family with sequence similarity 204 member A)
- FOXRED2 (FAD dependent oxidoreductase domain containing 2)
- FRMPD1 (FERM and PDZ domain containing 1)
- GABRP (gamma-aminobutyric acid type A receptor subunit pi)
- GCH1 (GTP cyclohydrolase 1)
- GPR27 (G protein-coupled receptor 27)
- H2AC13 (H2A clustered histone 13)
- HAMP (hepcidin antimicrobial peptide)
- HIVEP3 (HIVEP zinc finger 3)
- HOXA6 (homeobox A6)
- HOXB9 (homeobox B9)
- HOXC8 (homeobox C8)
- HRAS (HRas proto-oncogene, GTPase)
- ICAM2 (intercellular adhesion molecule 2)
- IFT140 (intraflagellar transport 140)
- IL12B (interleukin 12B)
- IL18 (interleukin 18)
- KPTN (kaptin, actin binding protein)
- KRT12 (keratin 12)
- KRT20 (keratin 20)
- LATS1 (large tumor suppressor kinase 1)
- LIME1 (Lck interacting transmembrane adaptor 1)
- MAP3K8 (mitogen-activated protein kinase kinase kinase 8)
- MOCS3 (molybdenum cofactor synthesis 3)
- MRAS (muscle RAS oncogene homolog)
- NME8 (NME/NM23 family member 8)
- NMUR1 (neuromedin U receptor 1)
- NSUN6 (NOP2/Sun RNA methyltransferase 6)
- NTSR1 (neurotensin receptor 1)
- OLR1 (oxidized low density lipoprotein receptor 1)
- OR2F1 (olfactory receptor family 2 subfamily F member 1)
- PBOV1 (prostate and breast cancer overexpressed 1)
- PDE6C (phosphodiesterase 6C)
- PGM3 (phosphoglucomutase 3)
- PGP (phosphoglycolate phosphatase)
- PIPOX (pipecolic acid and sarcosine oxidase)
- PKD2L2 (polycystin 2 like 2, transient receptor potential cation channel)
- PLA2G15 (phospholipase A2 group XV)
- PPP1R3C (protein phosphatase 1 regulatory subunit 3C)
- PRB3 (proline rich protein BstNI subfamily 3)
- RAC3 (Rac family small GTPase 3)
- REEP4 (receptor accessory protein 4)
- RHOBTB2 (Rho related BTB domain containing 2)
- RPL23AP32 (ribosomal protein L23a pseudogene 32)
- SCUBE3 (signal peptide, CUB domain and EGF like domain containing 3)
- SERPINE2 (serpin family E member 2)
- SIL1 (SIL1 nucleotide exchange factor)
- SLC16A6 (solute carrier family 16 member 6)
- SLC8B1 (solute carrier family 8 member B1)
- SOX12 (SRY-box transcription factor 12)
- SPINT1 (serine peptidase inhibitor, Kunitz type 1)
- STAG3 (STAG3 cohesin complex component)
- TANC2 (tetratricopeptide repeat, ankyrin repeat and coiled-coil containing 2)
- TIAM2 (TIAM Rac1 associated GEF 2)
- TMEM212 (transmembrane protein 212)
- TRABD (TraB domain containing)
- TRAIP (TRAF interacting protein)
- TRMT9B (tRNA methyltransferase 9B (putative))
- TSPYL2 (TSPY like 2)
- UBL4A (ubiquitin like 4A)
- VPS53 (VPS53 subunit of GARP complex)
- ZFYVE16 (zinc finger FYVE-type containing 16)
- ZKSCAN8 (zinc finger with KRAB and SCAN domains 8)
- ZNF16 (zinc finger protein 16)
- ZNF177 (zinc finger protein 177)
- ZNF415 (zinc finger protein 415)
- ZNF574 (zinc finger protein 574)
- ZNF665 (zinc finger protein 665)
- ZNF81 (zinc finger protein 81)

Gene set: piromidic acid-2996
